TPR
Homo sapiens, Enrichr library LINCS L1000 CRISPR KO Consensus Sigs

Set type: genes differentially expressed after knockdown, knockout, mutation or overexpression of the named gene
Resource: https://maayanlab.cloud/sigcom-lincs/#/Download

Up-regulated or higher (246):
CHD7, MYH11, HSPB8, RGS5, HYOU1, SLC26A3, PKP2, PDGFD, LSM5, KAZN, MMP2, PTBP3, FAR2, GALC, CAV1, CASP1, CTSG, COL4A2, LMNB1, TCEAL9, CLDN5, MICAL2, BEX1, EXOC5, ZBTB38,
ADGRL2, ANGPTL2, LGALS4, NKG7, CHEK1, USP22, PLS3, ABCB1, ENPEP, CACNA2D2, RTN2, RHOBTB3, FNBP1L, FBLN1, HIC2, C1QB, PPARG, HDGFL3, FERMT2, SNCA, TPSAB1, FAT1, ADIPOR2, DEFA5, SPARCL1,
HSPA2, MCM7, INPP5A, ASCL1, KRT20, GCG, POSTN, DYNC1H1, NRIP1, VIPR1, CD36, TNNT1, LUM, CLEC2B, MBP, TGFBR3, FNBP1, CLCA1, PDLIM1, DUT, RNPS1, PCLAF, ADRB2, CRABP2, NETO2,
LGALS1, PLAC8, SMURF2, APOLD1, CSRP2, TYR, SLC25A13, EML3, CTBP2, CGRRF1, CBS, CNN3, ZBTB16, FSTL1, CEACAM1, FGFR1, TFF3, MT1E, MFAP2, MGLL, WWTR1, NR1D2, HEY1, ITGB2, COL4A1,
FST, PURA, IFITM1, PBK, CEACAM5, PLA1A, PLK2, HTATIP2, DLC1, NPY, RELN, DUSP6, DMTF1, TIMP3, TENT5A, FRMD4B, MTF2, ABHD17A, ACTG2, TSPAN9, SRPX, GNA11, TPSB2, RAD21, FHL1,
CLEC3B, REG1A, ADGRG6, SEMA6A, SCD, FKBP14, RYBP, COL15A1, UBR5, DNMT3B, KIF20A, FABP1, MACF1, RET, LOX, VWF, CDKN1B, EGFR, MAN2A1, SCG2, EMC2, NOTCH2, ZG16, DES, TSC22D2,
ID1, MAOA, PAX6, VANGL1, PHACTR2, OLFM4, STAG1, ASPN, TAGLN, C1QA, RFTN1, NBL1, ADIRF, ZBTB1, DCLK1, ADGRF5, REG3A, MTHFD1, COL6A2, MEIS2, RAB8A, KBTBD11, FCGBP, EMP2, SPAG9,
CPB1, IGF1R, SPEN, EREG, NAV2, MATN2, STAG2, KLF10, EXPH5, TAOK3, CD93, AGTR1, FBP1, PEG10, ADH1B, ZNF395, FABP4, CPE, INSM1, F3, HMG20B, SPRY1, ADCY9, TMEM248, CA4,
TTN, DDAH1, LMO2, MAP7, ADGRA3, GOLGA8H, SI, PDPK1, NUSAP1, NID1, COL3A1, ARHGAP29, SGK1, CXCL14, TULP3, ZNF217, PLA2G2A, AGO2, SPINK1, BEX3, PANK3, MT1F, CCNB2, SPON2, DTX4,
CTH, CD44, HNRNPA2B1, BMP2, PLIN2, DPP8, A2M, DAPK1, STK10, SNAI2, ABCA8, SMC3, PRKD3, PDLIM3, AHCYL1, TSPAN12, SPRY2, KLF9, DCN, NNMT, EIF3B

Down-regulated or lower (240):
ACP6 ADO AHCY AKAP7 AKR1C3 ALB ALCAM ALDH2 ALDH5A1 ANO1 ANXA6 AQP3 ARHGEF2 ARHGEF3 ARPC5 ATF3 ATIC ATP6V0A4 ATP6V0E2 ATP6V1F BAG1 BAMBI BPHL BTG1 BTG2
C1QBP C3 CAP2 CASP2 CCDC69 CCK CD52 CD55 CDC37L1 CEP57 CETN2 CFI CHI3L1 CHL1 CHRDL1 CIAO3 CLEC7A CLGN CNIH4 COPZ1 CP CRIP1 CSAD CSF2RB CSRP1
CSTA CUTA CXCL13 CXCL8 CXCR4 CYB5R1 CYP1B1 DAP3 DAXX DCAF8 DDX42 DOK5 DPM1 DRC9 DSP ECI2 EDEM2 EIF2D EIF2S2 EIF2S3 EIF5A ENAH EPHX1 ERGIC3 EYA2
F5 FCER1A FDX1 FHIT FLOT1 FPR1 FRZB FTH1 GABRP GAP43 GAPDH GBP2 GGPS1 GLDC GLRX GNAS GPRASP1 GPX1 GRB14 GSTK1 HLA-DOB HLA-DQA1 HMGA1 HNMT HSD17B8
IARS2 IFI6 IKBKE IL17RB IL1RN ISCU ITIH2 ITM2C KIAA0040 KIFAP3 KRT13 KRT15 KRT5 KRT7 KRT81 KYNU LGR5 LITAF LTB LTBP2 LTF LYPD1 MAFB MAMLD1 MAOB
MFF MGST3 MICB MKKS MKNK1 MLLT11 MPV17 MREG MRPL15 MRPL57 MRPS16 MUC16 MUC5B MYL6B NDRG3 NDUFB1 NEU1 NKX3-1 NLRP2 NQO1 NRN1 NSA2 NT5E NVL PALLD
PBXIP1 PEG3 PERP PHYH PIP5K1B PITX1 PKP1 PLCL1 PLEKHB1 PLEKHS1 PLGRKT PLLP POP5 POU2AF1 PPA1 PPBP PPIF PPOX PRKAG1 PTGES RAB29 RAB4A RAB5IF RBM34 RBM8A
RCBTB1 RFX5 RGS2 RNF5 ROBO1 RRS1 RUBCNL RXYLT1 S100A2 SCAND1 SCARB1 SCPEP1 SELL SERPINA5 SERPINB1 SERPINB5 SERPINB9 SH3BGRL SLC15A2 SLC1A1 SLC22A4 SLC25A6 SLC5A6 SLPI SMYD2
SPIB SQSTM1 SRSF6 ST6GAL1 STAP1 STAR SUSD4 TAF10 TAF1D TAX1BP3 TF TIMM17A TMEM14B TMEM183A TMEM59 TNFSF10 TNFSF4 TOMM20 TOR1A TOR3A TRIAP1 TRIB2 TRIM16 TRPS1 TSNAX
UCHL1 UFC1 UFM1 VSNL1 VWA8 WASHC4 WFDC2 YPEL5 ZBTB18 ZIC1 ZMAT3 ZNF185 ZNF232 ZNF365 ZYX
